# CHPF

Organism: Homo sapiens
Source: CM4AI KOLF21J CRISPRi Gene Perturbation Atlas, Harmonizome

Up-regulated genes (217):
COX7A1, PGAM4, LRCOL1, CRAMP1, PSMD4, LRRC24, SLC7A4, PTRH1, ADAD2, GRK2, ATP2B3, FGF6, SLC22A7, MLF1, ETV3L, GNAT3, STARD13, ISM1, PCDHGA3, C1orf185, PCDH8, OR51B5, SRD5A2, ASNS, BPNT2,
ENPP6, PLK2, LRRC25, BMP3, GLYATL1B, CLEC20A, SEPTIN14, ST6GALNAC1, IL36R, SHMT2, VAX2, ENC1, CEACAM16, PRSS54, GOLGA8T, ELFN2, SPMAP2L, CCR8, DDX4, CASP4, UNC80, ALOX15B, HUS1B, CARS1, LRRK1,
TRIM31, YIPF7, TMEM33, EMC3, RCBTB2, KCNC2, CRX, TMEM151A, DBH, MID2, DNAJC22, RNF148, MCHR2, EPS8L3, KCNA1, SSTR3, ABRACL, IDI2, PAGE2B, MORC1, S100A3, ZNF664, KCNJ14, ERICH6B, GJC2,
FSCN2, CLEC4G, PCDHGA2, SPC25, KLK15, NSFL1C, KCNIP1, TGM7, ERCC6L2, SIGLEC1, C8orf89, OR5A1, ACP4, ASB1, KDM1B, LOC122526780, GATA5, ZNF595, CTSH, CATIP, HTR4, AKNAD1, NMUR1, MUC17, B3GAT2,
GBP3, ELF3, SMPX, CNTF, SPRR1B, CASQ1, ERAS, VSIG10L2, PCSK1, CA6, NAA50, GREP1, USP28, IGF2, OR13A1, PTPRH, TM4SF1, RSPH4A, HCRTR2, NOTCH2NLB, GPATCH8, TMEM143, DUXB, PLA2G4D, LPAR5,
DUOXA1, IMPG1, RAX, OR7A17, EXOC3L4, CAPN8, ANKRD2, DMRTC1B, RBP4, SKA2, PYY, RIMBP2, EVPL, OR10A4, DIDO1, CNTN6, YAF2, OR2L2, MEIKIN, GDPD1, P2RX1, ANKLE2, ANXA2R, THRSP, RIC8A,
RRP9, SGCA, PIK3IP1, NUFIP2, TNFRSF13B, STAT5B, MYO7B, CDK3, GPC4, FABP12, TCN1, CFP, NINJ2, OR51M1, FAM81B, CSMD3, ERFL, OOSP1, AQP1, C11orf87, MYLK2, GPR62, POTEA, DMRTC2, PI4KB,
LY6H, LSM6, GOLGA8K, TMPPE, FAM149B1, MEIG1, UBE2G1, CPZ, KCNE4, IL17REL, GCGR, BANF2, LOC124900192, HAO2, HBE1, RABEP2, CIRSR, FCER2, KLF15, ATOH8, ESD, ADAM8, QNG1, ACSM5, ZNF320,
FRG2C, NPIPB8, RPL13A, NECTIN4, SAA1, TMEM132C, SYNCRIP, DCAF4L1, LRIT3, PCARE, NT5DC1, PIK3R4, KCNV1, KCNN4, BLTP3A, SLC37A2, DUOX2
